Organism: Homo sapiens
Source: Harmonizome dataset NIBR DRUG-seq U2OS MoA Box Gene Expression Profiles
Set type: drug perturbation
Association: gene-drug perturbation associations by differential expression of gene following drug perturbation
Measurement: gene expression by RNA-seq

Increased expression (3):
TRIM16, FTL, HMOX1

Decreased expression (2):
HES6 DCTN3

Set: OB-65-AI50_1uM
Dose=1uM, Rgfp966, HDAC3 active-site competitive inhibitor;HDAC3 targeting HDAC3 (Novartis, 56650312)
Link: https://pubchem.ncbi.nlm.nih.gov/compound/56650312
